Organism: Homo sapiens
Source: Harmonizome dataset LINCS L1000 CMAP Chemical Perturbation Consensus Signatures
Set type: small molecule perturbation
Association: gene-small molecule associations by differential expression of gene following small molecule perturbation
Measurement: gene expression by L1000 assay

Increased expression (1):
NR3C1

Decreased expression (1):
- POLG2 (DNA polymerase gamma 2, accessory subunit)

Set: metitepine
